Perturbed factor: RELB (DataSet_01_294)
Species: Homo sapiens
Database: KnockTF
Method: differential expression after knockdown or knockout of a transcription factor or cofactor; direction is not given

Most changed genes, in the source's order (500):
TAGLN, MMP7, GLIPR1, ACTG2, CXCL8, STC1, IGFBP7, ITGA5, SLC2A3, LCP1, TMEM158, CCN2, ADAM19, COL4A1, MT2A, MT1A, GPX2, SCG5, ACTA2, MT1X, TSPAN13, SLC16A3, SPOCD1, PPFIBP2, VCAN,
IL11, ELF3, TPM2, TGM2, ANGPTL4, GLIPR2, COL22A1, MSN, CSRP1, LMTK3, CDKN1A, IL32, AKR1C4, SERPINE1, LPXN, DPYSL4, AKR1C2, RSPO3, ALDH3A1, RALA, SURF4, HERPUD1, TPRG1L, SPP1, RHPN2,
ARF4, CHST7, GLS, H2BC12, DKK3, ZYX, C5, H2AC18, ANKRD30A, NT5E, GREM1, RAP1GAP, SAT1, MT1G, COL5A1, S100A16, RABAC1, FSCN1, SH3KBP1, KDELR3, ITGA2, SDC1, PTPRK, CEACAM6, SLC3A1,
ARHGDIB, WIPI1, CD70, THBS1, FOXD1, PLAUR, FST, H2BC5, MAP1LC3B, PLSCR3, PLAU, PTHLH, DNAJB9, AKR1B15, NR0B1, FRMD6, PIR, GPX1, SPOCK1, MT1F, ABCC4, FERMT2, FNDC3A, SYT1, BIN1,
CDH2, GCLC, LOC645166, GPX4, SLC20A1, LGALS1, F2RL1, TIMP2, FAM89B, PPP1R18, SH3PXD2A, CXXC5, SGK1, FLRT2, ZNF467, COL5A2, EPAS1, TSPAN10, ALOX5AP, FHL2, CTHRC1, MYL6, TMCO1, ATOSB, APP,
ZNF185, SLC27A2, JARID2, PEA15, INHBB, TP53INP1, NIPAL4, SEC24D, CNN2, CDKN3, MAP1LC3A, MALL, BCAR3, HTRA1, TMEM14B, MLLT11, UBA6, PAPLN, OPTN, EXT1, IRX3, SNORA12, LSM5, HMMR, COL4A2,
DDAH1, TNC, PODXL, GRAMD1A, CXCL1, PLEK2, S100A11, FXYD5, KRT80, IQCK, S100A3, SSBP1, H2AC19, RBM47, CEP55, KCNK6, MMD, NAGK, MPC1, LBH, SERP1, ALDH3A2, PDGFC, SNAI2, CCL2,
RAB11FIP1, SHC1, SERPINE2, TESC, PAPSS2, CKAP4, TOMM34, TNFRSF10D, RND3, TGFBI, FSTL1, DCUN1D3, MRPL54, CALD1, LAMC2, SUCLG2, KLF6, GLTP, CCN1, BIRC5, VCL, CGB1, ATP6V1D, CRELD2, DDIT3,
TUFT1, ILK, TP53I3, JUP, MYH9, NCAPG, FXYD2, GUK1, DCDC2, MCM7, CA12, FBXO32, MYO1B, ENO3, ESAM, STAT2, CNKSR3, CREB3L2, CUTC, RPS7, CENPF, PCCB, HJURP, PPP1R3C, FLNA,
HSPB8, MCM10, MEG3, GABARAPL1, P4HB, BIRC3, TGFB1I1, HKDC1, BRIX1, MCM6, QPCT, SERTAD1, H4C8, OSR1, MAGED1, EFNA1, CCDC92, P4HA2, RAI14, PMEPA1, SLC2A6, TLN1, TUBB3, PRIM1, BAAT,
CENPK, NEU1, PBK, IFI27L2, INPP1, CGB5, PIEZO1, TGFBR3, TBC1D2B, SLC25A23, S100A13, ADM, ELL2, CENPN, SBDS, CCNB2, PSME3, EFEMP1, TMEM98, APOBEC3B, ITPRIP, CLSTN1, TMEM171, DUSP5, SARS2,
ISG15, MSRB2, CMTM3, LGMN, PITPNM1, ARID5B, TANC2, SH3BGRL3, SDSL, FLNC, TAX1BP3, DUT, FHOD1, PALLD, HMGB2, PTMS, DHRS7, GPX8, OCIAD2, NTHL1, LRP10, CXCL5, LOC550643, SFRP1, SIDT2,
H2BC11, AMHR2, DTL, TRIM47, ANPEP, KLC1, CAV2, SULF2, APLP2, GJA1, CALU, CEMIP2, NCAPD2, INPPL1, SLC33A1, PGM2L1, PAK1IP1, LIMA1, CCNA2, MRPL24, TNFSF9, PJA2, NECAP2, STK32B, SLC38A2,
EEF1A2, LY96, CRIP2, PMP22, EPHB1, DBN1, KDM5B, TRAPPC1, TINF2, STMN3, VRK1, CCDC80, S100P, GINS2, MGC87042, ABCC2, BTG2, BTBD10, HOXC6, SCD, SEC61A1, SSR4, TNS3, NOP56, RIPOR1,
NDST1, CDCA7, E2F2, NXN, MATN2, DSE, TNFAIP1, RRS1, MELK, FANCI, SLC7A7, CABLES1, COL4A5, IMPA2, PLD3, PRC1, SRF, ACOT2, SRGN, GAL, EFHD2, DEDD2, DAPK1, PLOD1, TCEAL9,
ITGA11, HADH, UPK1B, NUSAP1, NHP2, ADORA2B, DCTN5, CAPN2, SLC25A22, RPS6KB2, SC5D, RPL29, ECT2, PFKFB4, SSB, SLC9A1, CDK2AP2, ARPC1A, SERBP1, UBE2T, MRPL23, MND1, PPP1R15A, DBNDD2, PROS1,
DEPDC1B, IFI6, AURKA, SPRY2, P3H2, HACD2, CYB5R3, GMNN, PRSS3, AKR1B10, ENOSF1, ALDH1A3, RBPMS2, MAP3K21, KIF20B, PAICS, CHIC2, AK1, POLE2, MRPL58, AP1S2, GCLM, KIF14, ARPC2, IFFO1,
SNX3, MMP9, PCED1B, ECH1, EBNA1BP2, EVI5L, RFC4, NPC2, EXOSC8, NABP1, COL1A1, KIFAP3, MLF2, CDC20, GOLT1B, TSPAN9, DNAJB11, ZNHIT1, ANGEL2, MR1, NMD3, ASPM, SOCS2, SEL1L3, CYP26B1,
JUN, TNFRSF10B, ACBD3, DIO3OS, ANKRD29, B4GALT1, PANX2, H4C3, CES1, THOC2, ACTN1, RRAGA, SIK1, SMIM11, ATAD2, FBXO5, MTIF2, FSTL3, TIMELESS, UBE2C, PLS1, CSGALNACT1, NUP88, POLQ, TRAP1,
FICD, STC2, ZNF217, HACL1, TGFBR2, ETS2, SIRPA, PAM, PHYH, POLR2A, DDX39A, MORF4L2, DSN1, SMAD6, TNS1, TTK, SPC24, MARS1, TNFRSF12A, ANLN, TERF2IP, CDCA3, NPTX1, CTSV, G3BP2
